Organism: Homo sapiens
Source: Enrichr library LINCS L1000 Chem Pert Consensus Sigs
Set type: genes differentially expressed after treatment with a drug or compound
Resource: https://maayanlab.cloud/sigcom-lincs/#/Download

Up-regulated or higher (244):
SLC5A6, DDX39A, CARMIL1, ACP5, ELAVL1, E2F5, F3, E2F2, TPM4, SPINK2, NR4A2, PRUNE2, MEX3D, GBP1, EHF, PCSK1, TBC1D16, MYB, DPM3, OAZ3, TIMP4, JAG1, MAP7, GZMB, CKB,
YME1L1, CD74, B4GALT5, IDI1, CAPRIN1, PLA2G5, SGMS1, HLA-DQA1, PEG10, PON3, MAN1C1, MLF1, INSM1, AQP3, BUB1B, ODC1, BIK, CP, KCNMB1, SLC22A3, CRK, GALNT14, PIMREG, CD2, IFNG,
SRP72, TRIB2, CHL1, C1QBP, LSP1, CCT6A, DLGAP5, LPL, TNFRSF9, REG3A, PSRC1, NBL1, DHTKD1, CLDN4, CORO2B, TSPAN12, DNAJC12, BRD4, TCL1A, CYCS, GPR35, MALL, IRAK1, LMOD1, PAICS,
NLRP2, CXCL13, LRBA, EPAS1, MYO5C, SREBF2, KLK2, GZMA, PHLDA2, CRELD2, DACH1, AGBL5, IQCE, EREG, PLK1, EPB41L4B, SASH3, CTNNAL1, HLTF, KIF5B, CD8A, MYLK, POLR2I, UAP1, CCNB2,
DES, CCN5, C1QA, TSPYL5, AGPAT1, ARRB2, UBE2S, RBL2, IL2RB, AREG, CHGA, CHD3, RFC2, LTF, CD163, BSPRY, FAM107A, ICA1, CYP24A1, SVIL, NYNRIN, WWTR1, PRR7, DEFA6, NPY,
S100A3, FOSB, RAD23B, EPCAM, PGAM1, NKG7, PDZRN3, SRC, NRP1, ACTN1, CD84, CD4, CEACAM1, CRYL1, BZW1, NR4A3, LIMCH1, TGFBR2, NR2F1, MARCKS, POMZP3, RARRES1, AKR7A2, TARP, TENM4,
CCL5, CENPU, CXCL10, TUBB2A, GNG11, CYP51A1, PRKCB, CYP1B1, TNC, MXRA7, CCNA2, NFIB, MCOLN1, SNAP25, MYH11, ACTR2, HIP1, LAIR1, MAMLD1, HMGCS1, BASP1, IKZF1, ZNF266, REG1B, XCL1,
ZBTB38, TENT5A, GNAS, KLK3, GEM, UPK1B, MBP, RBM3, SERPINF1, MSMO1, PPP1CB, ITGB2, CD38, TMEM158, SLC22A4, CST7, KANK2, RGS17, CNN1, ACTG2, GAL, MSMB, PPOX, PITPNC1, DHDDS,
COQ8A, REG1A, PMP22, MEIS2, TSPOAP1, NCKAP1L, PRKAR2B, SLN, CORO1A, TFPI2, MB, SPON1, DNAAF5, SQLE, C1QB, EHBP1, SEMA3C, SPTSSA, KAZN, SIRT3, TLN1, KIF1B, S100A7, STXBP2, GZMK,
PRPF8, CEACAM6, ATP2B4, TCTA, EIF3B, LCK, RNF167, PDLIM3, KPNA2, CAPZB, CXCL9, CCR5, SCD, TM4SF1, TRIP13, SCEL, PDE9A, NELFE, ALOX5AP

Down-regulated or lower (248):
ABAT, ABHD3, ACAA1, ACADVL, ACKR3, ADAT1, ADCY9, ADH5, ADIRF, ADM, AKR1C3, ALB, ALDH1A2, ANO1, ANO10, ANXA10, APLP2, APOL1, APOL2, ARG1, ARHGEF40, ARNT2, ATP6V1D, BANK1, BEX1,
BGN, BLNK, C4BPA, C9, CA2, CASP10, CASP2, CD200, CD40, CD44, CD55, CDC20, CDH2, CDKN1B, CEPT1, CFH, CFI, CHI3L1, CLDND1, CLEC11A, CLEC2B, CLINT1, CNOT4, COL2A1, COL5A2,
COL6A2, CPA3, CRP, CTSE, CXCL14, CXCL2, CXCL3, CXCL6, CXCL8, CYB5R2, DDIT3, DDX21, DIO1, DKK1, DMD, DNAJA3, DYNLRB1, EDN3, EEF1A2, EIF5A, ELOB, EPS8, ESR1, EVA1B, F13A1,
FABP4, FAM111A, FBLN2, FBN2, FBXO2, FBXW7, FDX1, FGFR1, FGFR2, FLRT3, FZD6, GAD1, GBE1, GC, GNAI1, GOLGA8A, GOLGA8H, GPER1, GPRASP1, GREM1, GRHPR, GSDMB, GSDMD, GSTM3, HAL,
HBB, HERPUD1, HHEX, HK2, HOXB7, HOXC6, HSD17B2, HSPA8, ID1, IFI27, IFI6, IMPA2, INHBE, IRF7, IRF9, IRS1, ISG15, ISOC1, ITGA10, ITGA4, ITM2C, ITPRID2, KCNJ15, KCNK12, KRT8,
LAMA3, LAMP5, LGALS4, LY6D, LY6E, LY6H, MAGEA1, MAGED2, MAN1A1, METRN, MFAP2, MFAP3L, MICB, MMP11, MPPED2, MSANTD2, MSX1, MT1E, MT1F, MT1G, MT1H, MT1HL1, MT1X, MT2A, MX1,
MX2, MXRA5, MZT2A, NAP1L2, NFATC3, NID1, NNMT, NOTCH2NLA, NPTX2, NTRK2, NUPR1, OAS2, OPHN1, ORM1, OXA1L, P2RX4, PAK1, PAPSS2, PCTP, PDGFC, PFKL, PLEKHA5, PLIN2, PLK2, POU2AF1,
PPFIBP2, PPIF, PQBP1, PROM1, PRRG1, PTCH1, PTX3, RAB21, RAB29, RABEP2, RCAN1, RCBTB2, RGS4, RPS4Y1, RRAS2, SALL1, SCG5, SCGB1D2, SCGB2A1, SCGB2A2, SCPEP1, SEPHS2, SERPINA1, SERPINA5, SERPINA6,
SHC1, SLC16A1, SLC20A1, SLC2A10, SLC30A1, SLC35D1, SLC38A2, SLC39A14, SLIT2, SP140L, SPINK1, SPP1, SRGN, STAU1, STC2, STT3A, STUB1, SULF1, SULT1A1, SULT1A2, SULT1C2, TAC1, TCN1, TFF3, THBS2,
TLE4, TM4SF4, TMEM45A, TPBG, TRH, TRIM22, TRIM5, TSC22D3, TSPAN7, TWIST1, UBQLN2, UGCG, UGT2B4, VCAN, VNN1, VPS13A, WASHC4, WDTC1, WIF1, WNT5A, XBP1, ZNF292, ZW10

Gene set: Penciclovir
